Organism: Homo sapiens
Source: Enrichr library LINCS L1000 Chem Pert Consensus Sigs
Set type: genes differentially expressed after treatment with a drug or compound
Resource: https://maayanlab.cloud/sigcom-lincs/#/Download

Up-regulated or higher (248):
HMG20B, ROR1, TRIB3, BEX1, GRB14, JMJD6, DEPTOR, CXCL1, NUP205, PSAT1, CAP2, ADAMTS1, KYNU, LPIN1, EPB41L4B, DNMT3B, RCHY1, VSIG4, XPO7, REXO2, PPP1R3C, IL1A, TNNC1, CXCL2, CDCP1,
SVIL, DDIT3, BPGM, PDE3B, B4GALT6, SC5D, UAP1, S100A12, RFC5, IDH3A, SATB2, HSPA4L, HGS, CHAC1, KRT16, ITSN2, RPL10, FHL1, DLX2, CALML5, DSP, FOXD1, COL4A3, AREG, CD69,
FOXC1, NPTX2, EIF2S2, EEF1A2, TNIP1, AHSP, HSPA14, COL4A6, SERPINB2, LYZ, HAPLN1, TASOR2, MAPKAPK3, LRRC59, BABAM2, COBLL1, ZFP36L2, EPS8L2, MMP2, RPIA, STAM, GPC4, SNX7, SYNM, CCNB1,
SLC38A1, TTN, RNASE2, IDH2, MS4A6A, CALCOCO2, MTPAP, ATF3, ACTC1, CHI3L2, F5, NRCAM, DHRS7, GOT1, CSTA, USP7, FXYD5, GTPBP2, ERP44, MEF2C, HYOU1, STC2, FUT9, NDEL1, CDA,
PFKP, GCH1, GPM6B, RAP1GAP2, FGF13, EXT1, REEP1, ENC1, CXCL3, FOSL2, BLNK, SCYL3, GOLT1B, LTF, VLDLR, SFRP1, CYBA, TYROBP, GATA6, CEBPB, PSMD12, MS4A4A, SCRG1, SOD2, TSPAN7,
SNRPB, SDC2, CCL20, APOA2, SLC39A14, TNFRSF10B, CA3, FCN1, RBP4, APOB, PRPF18, POU4F1, DDX39A, SERPING1, MPO, AKR1C3, COG5, TOR1AIP1, ATF4, CD163, SLC7A7, GPX3, GULP1, STK10, AGPAT5,
YME1L1, PALLD, STUB1, S100A8, CYP1A2, F2RL1, STK26, ELANE, QPCT, YIF1A, CNOT4, RND3, LIPG, SERPINB1, KHDRBS3, MAP7, KRT14, PERP, MFHAS1, ARG1, RRAGD, PITRM1, SLN, TSPAN13, F12,
TIMM9, PPP3R1, NEBL, G0S2, SCD5, SLC7A1, ADA, HACD1, ECM1, PI3, INHBA, INHBE, CRLF3, EREG, LRRC17, NCAM1, APOA1, IRF6, ANXA3, CAB39, CERS2, SLPI, CD34, IRS1, ACTA1,
ADRB2, CAV2, CNPY3, YPEL5, MAN1A1, CHRDL1, PROM1, NAMPT, IFI30, DES, PLPP3, HGF, DSE, S100A9, LAMC2, ANGPT1, TCN1, CNN1, S100P, STEAP1, CD14, CST3, TDG, TLR2, JUNB,
IGFBP3, TPD52L1, ANKRD6, CUL3, UPP1, MOCOS, CA2, ASNS, PDZRN3, MYC, GUCY1A1, CDC42SE1, ADGRL2, AKR1B10, HILPDA, SLCO4A1, SERPINB3, CXCL5, NUP85, PTBP3, ISL1, VNN1, CREG1

Down-regulated or lower (244):
CHST1, DOCK10, SFTPC, ENPP2, LMO2, SELENOW, DOCK1, EMP1, AGR2, LRP4, RASSF4, TSPAN8, WEE1, SGK1, CLNS1A, COPS7A, CLEC2B, HMGCS1, FOLR1, F3, HLA-B, AHCYL2, SLC1A3, KIF20A, A2M,
TUBA1A, SLC44A4, PADI2, ATP5F1E, DRC9, TACC1, SRGN, ENTPD1, DHCR24, LSM5, GALNT6, SLC26A3, KLHDC8A, CFI, IGFBP4, FOXA1, AKR7A3, UCHL1, PLGRKT, ST3GAL5, PNMT, MSMB, SFTPA2, MEIS1, RBM3,
OLFML2A, EPS8, ERBB2, ZBTB35, CHN2, SCD, AHR, NLRP2, EAPP, MDK, AQP8, RASSF2, PPARG, PEG10, TSNAX, BCAM, VDR, RBP1, LBH, EIF5B, SPARC, BHLHE41, HINT1, ADO, DDX3Y,
PADI3, SNRPE, PODXL, KCNJ2, TXN, DNAJC12, PTPRN2, NT5E, CTSH, MAOA, ANPEP, GAS1, SFTPD, LAMA4, RGS1, F2R, CYP4B1, RGCC, HSPA8, SCNN1B, NRN1, DALRD3, TM4SF1, PLAAT3, EPAS1,
ATP6V0E2, CLCA1, CCR7, RAMP1, LHFPL6, IFI6, IRS2, MARCKS, DHRS2, EFEMP2, LYPD1, MUC4, SPON2, PCLAF, TRIB2, LAPTM4B, EGR2, KDM5D, CCNB2, LY96, GREM1, PLAAT4, RUNX3, HNMT, PIH1D1,
INHBB, ADD3, RPS27L, PTP4A2, IL7R, NTRK2, ZFP36L1, SUCLG2, SNRPD2, PAEP, FKBP9, CHL1, RPS4Y1, NAV2, MT2A, ZCCHC24, SPINK5, RELB, GRB7, PRKAR2B, CLDN8, MSLN, PNMA1, SMARCA2, MTUS1,
AKR7A2, LSM1, LPAR1, CXCL13, MUC5B, AQP3, BPIFA1, FCGBP, MAMLD1, PAQR4, RPS17, CCL22, TNFSF4, WT1, STK17A, SERPINI1, ALDOC, NOP53, DAB2, DPY19L1, RPS6KA2, TST, CDH6, LEF1, CRYBG1,
MTERF3, ELOVL5, PFDN4, GLCE, ERLIN2, LIMA1, GREB1, GGT1, E2F2, EHD2, CDC42EP4, PLA2G4A, TRIM68, DTX4, MXRA5, CEACAM5, GRAMD4, TXNDC9, BASP1, GGTLC1, VPS41, XCL1, FAM168A, COL3A1, ROGDI,
NBL1, TNFSF10, IFI27, IRF4, FGFR1, EPHA4, C4BPA, TMEM255A, NDUFB1, NEDD4L, GNG11, DMBT1, SLC34A2, NEDD9, ALDH4A1, CDH11, KCTD12, LAMP3, ADAM9, RNASE1, UQCRQ, RPS6KA5, TFF3, DPEP1, MARCKSL1,
TGFA, SLC4A4, LGALS3, ACSL3, B2M, TMT1A, TRIM8, GGCT, IGFBP2, RRP12, PMEL, SECISBP2L, EPHB2, CEMIP, VASH1, CAST, EFEMP1, NFIB, IGFBP5

Gene list: Azilsartan-Medoxomil
